Gene set: Cell Sw620 Mobility Junction GSE131948 1
Species: Homo sapiens
Database: Enrichr library RNAseq Automatic GEO Signatures Human
Study: GSE131948
Set type: genes differentially expressed between conditions of a GEO RNA-seq study

Up-regulated or higher (250):
TLE3, MTMR10, CEBPA, KIF21B, GABPA, ZNF28, DBH, BRWD1, ZC3H14, TBC1D2B, SORCS2, NRP2, KRT8P3, NREP, HSD17B4, RBM20, PIGN, EGLN3, ASPM, TFCP2L1, DLX3, TXNDC16, MAPK8, NSD1, ISOC1,
F2RL3, CH17-431G21.1, ANKRD16, FBXO45, ABCA9, CLCN5, UGT1A3, RP11-80H18.3, ZBTB10, STRBP, CAPN6, MYH7B, BMP4, PTPN4, WDR36, PPP2R5E, GRPEL2, LRP8, HSPA12A, UBR3, RPRD2, PRKDC, SELENOI, MED13L, PAG1,
ZNF620, FGF14, FHOD3, MRTFB, GAD1, GDI2, WNT11, TC2N, IVNS1ABP, GMFB, IL13RA1, PURA, ESRP1, SPTLC3, CTNNA1, TAF4B, B4GALT5, SIK2, APLN, TBXT, RANBP2, LRRC58, KATNIP, CPEB4, RAB11FIP4,
SARDH, RUNX3, RNF168, MED1, FAM53C, MUC5AC, DARS2, VPS13A, PANK3, MED13, NOTCH1, GREB1, ADGRL2, OXR1, SLC7A8, CLDN11, TFDP1, MDFI, PLA2G12A, GPAM, CDC23, DIP2C, MAB21L4, CERS6, PIR,
LMNB1, COBLL1, ID2, ATP11C, YTHDC2, RASAL1, CAST, HUNK, TSPAN8, SOX13, OAT, TARS3, ERVMER34-1, TRAF6, BCL2L11, DMXL1, BAMBI, SOCS6, LMO4, FGF9, ATP8A1, PDK3, SYNE3, CXADR, LAMB3,
PPARGC1B, DPEP1, PDGFA, ARHGEF38, CTD-2535L24.2, FAM111B, INHBE, SH3BP1, TMEM47, SKIC3, KCNJ8, DCP2, CASP7, FGF19, TTC3P1, ETF1, TGFBRAP1, ESPN, SP4, LHX4, SLC2A13, PRDM2, ZNF142, MGAT3, NHLRC2,
SSTR1, MACROH2A1, PATJ, RBBP8NL, CEP350, MACIR, MIA3, TTPA, SMARCA2, PANX1, PLEKHH1, MEIS1, PYROXD1, PSAT1, RALGAPB, NTRK2, NET1, GPHN, CCDC120, CDK17, ST6GAL1, SRRM4, ZNF503, APOOL, ERCC4,
PLOD2, SLC1A5, PRR14L, NPAT, DSC2, DSEL, MAPK13, DOC2B, PCDH19, MCTP1, RAB11FIP1P1, COL4A2, SLC27A2, TPD52L1, RMND5A, PRRC1, SHISAL2A, SEC24A, NXT2, CAPN8, RECQL, EML5, GID8, FOXO3B, EXD2,
E2F7, DYNC1H1, ITPR3, APC, SLCO1B3, RALGAPA2, NCOA5, ALDH1L2, CDH17, BRWD3, KRT8, CYB5A, AXIN2, PTER, GBE1, SLC16A1, ZCCHC14, FECH, ENTPD8, ZDHHC9, HMGB3, CDX2, ADRA2C, C21orf91, USP38,
PCDH9, CNOT10, CEP78, AKAP3, FAM156A, GCH1, ZNF204P, IL1R2, FAM178B, ALMS1, CD8B, LEMD1, CCDC144A, FAM169A, ERN1, KANSL1L, CELSR2, RRBP1, STT3B, B4GALNT3, TPPP, SLC15A4, ZNF614, DUXAP8, SLF1

Down-regulated or lower (250):
ACAD8, ADAMTS6, ADAMTSL4, ADGRB2, AKAP7, ALDH4A1, ANAPC13, ANK1, ANTXR2, AP2A2, APOC1, ARF5, ARHGEF35, ARL16, ARL2BP, ARSJ, ASL, ATOH8, ATP13A2, ATP6V0E2, ATP6V1F, BCL6, BID, BTN2A2, BUD23,
C11orf68, C15orf62, C20orf96, CALD1, CAMK1, CAPZA2, CAV1, CAV2, CBX6, CCDC198, CCDC74A, CCN6, CD109, CD63, CDC42EP4, CDK5RAP3, CETN3, CFB, CHD5, CKMT1B, CLCF1, CLDN3, CLDN4, CLIP2, CLTCL1,
CMTM8, CNIH3, COCH, COL27A1, COL7A1, CRCP, CTD-2369P2.12, CTSH, CX3CL1, CYB5R3, CYFIP2, DAB2, DBNDD1, DENND2B, DHRS12, DLD, DNAJC22, DTX2, DYNLT3, EHD1, ERRFI1, ESD, F2RL1, FADS3, FAM169BP,
FAM231D, FAM43B, FASTK, FBLN1, FCHO1, FERMT1, FGF11, FILIP1L, FKBP1A, FLOT2, FOSL1, FRMD5, GALNT10, GBGT1, GOLT1A, GPC4, GPCPD1, GRAP, GRK5, GSAP, GTF2H5, GTF2IP4, GTF2IRD2, GTF2IRD2B, HDAC9,
HEXD, HEXIM1, HIBADH, HIC1, HNMT, HOXC11, HSPB1, IDNK, IFNGR2, IL12A, IL6R, ITGA10, ITGB8, ITM2C, JPT1, KCNF1, KCNK10, KCP, KIFC3, LAMTOR1, LARP6, LEF1, LETM2, LPAR1, LRIG1,
LYZ, MAFK, MANSC1, MAPK12, MARCKS, MARK1, MDH2, MET, MGAM2, MLX, MMP24OS, MMP7, MPG, MPZ, MT-CO2, MT-CO3, MT-ND1, MT1A, MXRA7, MYL6B, NAT9, NCS1, NDST1, NEK3, NME7,
NOL3, NRSN2, NSUN5, NUAK2, NUB1, NUDT7, OAF, OCLN, OSR2, P2RX5, PAAF1, PBX2, PCED1A, PFKL, PGPEP1, PHF11, PHF19, PHYHIP, PIGT, PIK3CD, PITPNC1, PLEKHH2, PMS2P7, PPP1R16A, PPP2R5A,
PRDM8, PRNP, PROC, PRR29, PRRT1, PRXL2B, PSRC1, PTPRM, PTPRN2, QPRT, RAP1GAP2, RBPMS, RCC1L, RELL2, RFNG, RGS17, RGS2, RHPN1, RIN1, RNASEK, RNASET2, RNF182, RNF24, RPL23, RPS6KA2,
RSPH1, SBDS, SCNN1D, SEC16B, SERPINE2, SHCBP1, SLAIN1, SLC25A1, SLC35D2, SLC4A11, SMAD3, SMKR1, SNX7, SP140L, SPR, SRGAP1, SRPX2, SSX2IP, STAG3L4, STAMBPL1, STAP2, STEAP3, SV2A, SYT13, SYTL2,
SYTL5, TAF10, TFR2, TGFBI, THBS1, TM4SF1, TMEM156, TMEM171, TMEM248, TMEM9, TMX4, TPM1, TSPAN13, UCP2, UPP1, VAV2, VCF1, VWF, WDR1, WDR45B, ZCCHC9, ZDHHC24, ZDHHC7, ZFAND2A, ZFYVE19
